Organism: Homo sapiens
Source: Enrichr library LINCS L1000 Chem Pert
Set type: genes differentially expressed after treatment with a drug or compound
Resource: https://clue.io/

Up-regulated or higher (85):
- ACKR3 (atypical chemokine receptor 3)
- ADA2 (adenosine deaminase 2)
- ADGRG2 (adhesion G protein-coupled receptor G2)
- ALDH5A1 (aldehyde dehydrogenase 5 family member A1)
- ANXA4 (annexin A4)
- APOA1 (apolipoprotein A1)
- APOD (apolipoprotein D)
- BCL6 (BCL6 transcription repressor)
- CD302 (CD302 molecule)
- CD44 (CD44 molecule (IN blood group))
- CD59 (CD59 molecule (CD59 blood group))
- CD9 (CD9 molecule)
- CD99 (CD99 molecule (Xg blood group))
- CDK19 (cyclin dependent kinase 19)
- CFD (complement factor D)
- CHI3L1 (chitinase 3 like 1)
- COL18A1 (collagen type XVIII alpha 1 chain)
- CP (ceruloplasmin)
- CYFIP2 (cytoplasmic FMR1 interacting protein 2)
- DEPP1 (DEPP autophagy regulator 1)
- DIAPH2 (diaphanous related formin 2)
- DPYD (dihydropyrimidine dehydrogenase)
- DPYSL3 (dihydropyrimidinase like 3)
- DUSP22 (dual specificity phosphatase 22)
- ERBB2 (erb-b2 receptor tyrosine kinase 2)
- FAXDC2 (fatty acid hydroxylase domain containing 2)
- FBN1 (fibrillin 1)
- FGG (fibrinogen gamma chain)
- FN1 (fibronectin 1)
- FOXN3 (forkhead box N3)
- GAA (alpha glucosidase)
- GFOD1 (Gfo/Idh/MocA-like oxidoreductase domain containing 1)
- GSN (gelsolin)
- H1-2 (H1.2 linker histone, cluster member)
- HLA-E (major histocompatibility complex, class I, E)
- ICAM3 (intercellular adhesion molecule 3)
- IDS (iduronate 2-sulfatase)
- IFITM1 (interferon induced transmembrane protein 1)
- IRF9 (interferon regulatory factor 9)
- LAMP2 (lysosome associated membrane protein 2)
- LTBP1 (latent transforming growth factor beta binding protein 1)
- LXN (latexin)
- MARCHF6 (membrane associated ring-CH-type finger 6)
- NACC2 (NACC family member 2)
- NEAT1 (nuclear paraspeckle assembly transcript 1)
- NEDD9 (neural precursor cell expressed, developmentally down-regulated 9)
- NOL3 (nucleolar protein 3)
- NUPR1 (nuclear protein 1, transcriptional regulator)
- ORAI3 (ORAI calcium release-activated calcium modulator 3)
- P4HTM (prolyl 4-hydroxylase, transmembrane)
- PEX11A (peroxisomal biogenesis factor 11 alpha)
- PNRC1 (proline rich nuclear receptor coactivator 1)
- PROM1 (prominin 1)
- PXDN (peroxidasin)
- RABAC1 (Rab acceptor 1)
- REEP1 (receptor accessory protein 1)
- RETREG2 (reticulophagy regulator family member 2)
- SELENOP (selenoprotein P)
- SERPINA3 (serpin family A member 3)
- SGK1 (serum/glucocorticoid regulated kinase 1)
- SH3BGRL (SH3 domain binding glutamate rich protein like)
- SKAP2 (src kinase associated phosphoprotein 2)
- SLC1A1 (solute carrier family 1 member 1)
- SLC22A4 (solute carrier family 22 member 4)
- SLC38A1 (solute carrier family 38 member 1)
- SLC7A7 (solute carrier family 7 member 7)
- SOX4 (SRY-box transcription factor 4)
- SPINK2 (serine peptidase inhibitor Kazal type 2)
- SPOCK1 (SPARC (osteonectin), cwcv and kazal like domains proteoglycan 1)
- ST6GAL1 (ST6 beta-galactoside alpha-2,6-sialyltransferase 1)
- STON1 (stonin 1)
- SULT1A1 (sulfotransferase family 1A member 1)
- SYNE2 (spectrin repeat containing nuclear envelope protein 2)
- TCTA (T cell leukemia translocation altered)
- TFPI (tissue factor pathway inhibitor)
- TLR4 (toll like receptor 4)
- TMSB15B (thymosin beta 15B)
- TMT1A (thiol methyltransferase 1A)
- TRAM2 (translocation associated membrane protein 2)
- TSC22D3 (TSC22 domain family member 3)
- TXNIP (thioredoxin interacting protein)
- USP9X (ubiquitin specific peptidase 9 X-linked)
- VCAN (versican)
- WDR45 (WD repeat domain 45)
- YPEL5 (yippee like 5)

Down-regulated or lower (83):
- ABCE1 (ATP binding cassette subfamily E member 1)
- AK1 (adenylate kinase 1)
- ALDH1A3 (aldehyde dehydrogenase 1 family member A3)
- ATP1B1 (ATPase Na+/K+ transporting subunit beta 1)
- BCL2A1 (BCL2 related protein A1)
- BEX3 (brain expressed X-linked 3)
- CADM1 (cell adhesion molecule 1)
- CAMK2N1 (calcium/calmodulin dependent protein kinase II inhibitor 1)
- CASP10 (caspase 10)
- CCNA2 (cyclin A2)
- CCND2 (cyclin D2)
- CD24 (CD24 molecule)
- CDC25A (cell division cycle 25A)
- CDC6 (cell division cycle 6)
- CDKN2A (cyclin dependent kinase inhibitor 2A)
- CRCT1 (cysteine rich C-terminal 1)
- CSE1L (chromosome segregation 1 like)
- CX3CR1 (C-X3-C motif chemokine receptor 1)
- CXCL1 (C-X-C motif chemokine ligand 1)
- CXCL8 (C-X-C motif chemokine ligand 8)
- CYCS (cytochrome c, somatic)
- DLD (dihydrolipoamide dehydrogenase)
- DNAJA1 (DnaJ heat shock protein family (Hsp40) member A1)
- DNAJC9 (DnaJ heat shock protein family (Hsp40) member C9)
- DTL (denticleless E3 ubiquitin protein ligase adapter)
- DUSP5 (dual specificity phosphatase 5)
- ECI2 (enoyl-CoA delta isomerase 2)
- EIF4E (eukaryotic translation initiation factor 4E)
- FABP5 (fatty acid binding protein 5)
- FEN1 (flap structure-specific endonuclease 1)
- FGFBP1 (fibroblast growth factor binding protein 1)
- FOSL1 (FOS like 1, AP-1 transcription factor subunit)
- FSCN1 (fascin actin-bundling protein 1)
- HMGB1 (high mobility group box 1)
- HSP90AA1 (heat shock protein 90 alpha family class A member 1)
- HSPA8 (heat shock protein family A (Hsp70) member 8)
- HSPD1 (heat shock protein family D (Hsp60) member 1)
- IER3 (immediate early response 3)
- IL1B (interleukin 1 beta)
- IL1RN (interleukin 1 receptor antagonist)
- KRT14 (keratin 14)
- LBR (lamin B receptor)
- LRRC59 (leucine rich repeat containing 59)
- LSM5 (LSM5 homolog, U6 small nuclear RNA and mRNA degradation associated)
- LTF (lactotransferrin)
- MAK16 (MAK16 homolog)
- MCM10 (minichromosome maintenance 10 replication initiation factor)
- MCM4 (minichromosome maintenance complex component 4)
- MYCBP (MYC binding protein)
- NAV3 (neuron navigator 3)
- NOP56 (NOP56 ribonucleoprotein)
- NUP58 (nucleoporin 58)
- ODC1 (ornithine decarboxylase 1)
- PARP2 (poly(ADP-ribose) polymerase 2)
- PCNA (proliferating cell nuclear antigen)
- PHLDA2 (pleckstrin homology like domain family A member 2)
- POLE2 (DNA polymerase epsilon 2, accessory subunit)
- POLR3K (RNA polymerase III subunit K)
- PPIF (peptidylprolyl isomerase F)
- PRSS3 (serine protease 3)
- QDPR (quinoid dihydropteridine reductase)
- RFC3 (replication factor C subunit 3)
- RFC5 (replication factor C subunit 5)
- RRM1 (ribonucleotide reductase catalytic subunit M1)
- RRM2 (ribonucleotide reductase regulatory subunit M2)
- RUBCNL (rubicon like autophagy enhancer)
- S100A2 (S100 calcium binding protein A2)
- SCGB1D2 (secretoglobin family 1D member 2)
- SCGB2A1 (secretoglobin family 2A member 1)
- SEC23B (SEC23 homolog B, COPII component)
- SERPINB2 (serpin family B member 2)
- SERPINE2 (serpin family E member 2)
- SNRPB (small nuclear ribonucleoprotein polypeptides B and B1)
- SORD (sorbitol dehydrogenase)
- SUB1 (SUB1 regulator of transcription)
- TBC1D4 (TBC1 domain family member 4)
- TCN1 (transcobalamin 1)
- TFF3 (trefoil factor 3)
- TMX2 (thioredoxin related transmembrane protein 2)
- TSPAN13 (tetraspanin 13)
- TUBB6 (tubulin beta 6 class V)
- VRK1 (VRK serine/threonine kinase 1)
- WARS1 (tryptophanyl-tRNA synthetase 1)

Set: LJP005 MCF10A 24H-GSK-1059615-1.11
